CPC006 VCAP 6H-peitc-10.0
Homo sapiens, Enrichr library LINCS L1000 Chem Pert

Set type: genes differentially expressed after treatment with a drug or compound
Resource: https://clue.io/

Up-regulated or higher (44):
- MYLK (myosin light chain kinase)
- CACNA1I (calcium voltage-gated channel subunit alpha1 I)
- AMT (aminomethyltransferase)
- EDA (ectodysplasin A)
- AMZ2 (archaelysin family metallopeptidase 2)
- IMPG1 (interphotoreceptor matrix proteoglycan 1)
- TAFAZZIN (tafazzin, phospholipid-lysophospholipid transacylase)
- NAXD (NAD(P)HX dehydratase)
- RNF34 (ring finger protein 34)
- DTL (denticleless E3 ubiquitin protein ligase adapter)
- SYNGR3 (synaptogyrin 3)
- CDHR1 (cadherin related family member 1)
- HSP90B1 (heat shock protein 90 beta family member 1)
- ASPN (asporin)
- CCL5 (C-C motif chemokine ligand 5)
- DICER1 (dicer 1, ribonuclease III)
- TMEM258 (transmembrane protein 258)
- NUDT21 (nudix hydrolase 21)
- CBFA2T2 (CBFA2/RUNX1 partner transcriptional co-repressor 2)
- RRP1B (ribosomal RNA processing 1B)
- NOTCH1 (notch receptor 1)
- B3GALT1 (beta-1,3-galactosyltransferase 1)
- DSG2 (desmoglein 2)
- PTK2B (protein tyrosine kinase 2 beta)
- AOX1 (aldehyde oxidase 1)
- INVS (inversin)
- HDC (histidine decarboxylase)
- CA3 (carbonic anhydrase 3)
- MELK (maternal embryonic leucine zipper kinase)
- HSPH1 (heat shock protein family H (Hsp110) member 1)
- CFAP68 (cilia and flagella associated protein 68)
- GATA3 (GATA binding protein 3)
- PKP3 (plakophilin 3)
- ZNF586 (zinc finger protein 586)
- ARID4B (AT-rich interaction domain 4B)
- ALDOB (aldolase, fructose-bisphosphate B)
- PWP1 (PWP1 homolog, endonuclein)
- AKAP9 (A-kinase anchoring protein 9)
- BATF (basic leucine zipper ATF-like transcription factor)
- KARS1 (lysyl-tRNA synthetase 1)
- MISP (mitotic spindle positioning)
- JMJD7 (jumonji domain containing 7)
- APOE (apolipoprotein E)
- EP300 (EP300 lysine acetyltransferase)

Down-regulated or lower (15):
CCNC, ACOX1, COPS8, CD27, PDE4DIP, WASHC3, ARL3, EPHB1, BEX4, CENPS, ATXN2L, CLEC1B, ATF4, TIMELESS, EVA1B
